Loperamide (hydrochloride)_Hs 766T
Homo sapiens, Harmonizome dataset Tahoe Therapeutics Tahoe 100M Perturbation Atlas

Loperamide (hydrochloride) perturbation in Hs 766T cell line (Tahoe Therapeutics)

Set type: drug perturbation
Association: gene-drug perturbation associations by differential expression of gene following drug perturbation
Measurement: gene expression by RNA-seq

Increased expression (100):
- TIMP3 (TIMP metallopeptidase inhibitor 3)
- TRIO (trio Rho guanine nucleotide exchange factor)
- MEF2A (myocyte enhancer factor 2A)
- HSP90B1 (heat shock protein 90 beta family member 1)
- ITCH (itchy E3 ubiquitin protein ligase)
- SQLE (squalene epoxidase)
- CANX (calnexin)
- MTSS1 (MTSS I-BAR domain containing 1)
- HSPA5 (heat shock protein family A (Hsp70) member 5)
- HSP90AB1 (heat shock protein 90 alpha family class B member 1)
- FLNB (filamin B)
- PTMA (prothymosin alpha)
- OGA (O-GlcNAcase)
- PHLDB2 (pleckstrin homology like domain family B member 2)
- RAI14 (retinoic acid induced 14)
- SPAG9 (sperm associated antigen 9)
- LAMC1 (laminin subunit gamma 1)
- PGK1 (phosphoglycerate kinase 1)
- PLS3 (plastin 3)
- ADAMTS16 (ADAM metallopeptidase with thrombospondin type 1 motif 16)
- KRT17 (keratin 17)
- ESYT2 (extended synaptotagmin 2)
- KRT6A (keratin 6A)
- PTPRJ (protein tyrosine phosphatase receptor type J)
- SUCO (SUN domain containing ossification factor)
- GOLGA4 (golgin A4)
- HNRNPU (heterogeneous nuclear ribonucleoprotein U)
- PDIA3 (protein disulfide isomerase family A member 3)
- ARFGEF2 (ARF guanine nucleotide exchange factor 2)
- RICTOR (RPTOR independent companion of MTOR complex 2)
- MBOAT2 (membrane bound glycerophospholipid O-acyltransferase 2)
- NPM1 (nucleophosmin 1)
- KDM3A (lysine demethylase 3A)
- PDLIM5 (PDZ and LIM domain 5)
- NAV2 (neuron navigator 2)
- SLC35F3 (solute carrier family 35 member F3)
- SLMAP (sarcolemma associated protein)
- ATP1B1 (ATPase Na+/K+ transporting subunit beta 1)
- ABTB2 (ankyrin repeat and BTB domain containing 2)
- FUT8 (fucosyltransferase 8)
- COPA (coat protein complex I subunit alpha)
- KDM6A (lysine demethylase 6A)
- LMO7 (LIM domain 7)
- SRP54 (signal recognition particle 54)
- ERO1A (endoplasmic reticulum oxidoreductase 1 alpha)
- LAMC2 (laminin subunit gamma 2)
- SQSTM1 (sequestosome 1)
- GRB10 (growth factor receptor bound protein 10)
- HELZ (helicase with zinc finger)
- CDC73 (cell division cycle 73)
- DYRK1A (dual specificity tyrosine phosphorylation regulated kinase 1A)
- DPM1 (dolichyl-phosphate mannosyltransferase subunit 1, catalytic)
- SULF1 (sulfatase 1)
- PICALM (phosphatidylinositol binding clathrin assembly protein)
- ABI3BP (ABI family member 3 binding protein)
- SLK (STE20 like kinase)
- HERC3 (HECT and RLD domain containing E3 ubiquitin protein ligase 3)
- COPB1 (coat protein complex I subunit beta 1)
- FHIP1A (FHF complex subunit HOOK interacting protein 1A)
- MYH9 (myosin heavy chain 9)
- NUP58 (nucleoporin 58)
- BZW1 (basic leucine zipper and W2 domains 1)
- RBM39 (RNA binding motif protein 39)
- HERC4 (HECT and RLD domain containing E3 ubiquitin protein ligase 4)
- LMAN1 (lectin, mannose binding 1)
- ALCAM (activated leukocyte cell adhesion molecule)
- PPARG (peroxisome proliferator activated receptor gamma)
- ZFC3H1 (zinc finger C3H1-type containing)
- SKIC3 (SKI3 subunit of superkiller complex)
- HLA-E (major histocompatibility complex, class I, E)
- BNIP3L (BCL2 interacting protein 3 like)
- VCL (vinculin)
- RLF (RLF zinc finger)
- KMT2C (lysine methyltransferase 2C)
- TNIP1 (TNFAIP3 interacting protein 1)
- ATP2B4 (ATPase plasma membrane Ca2+ transporting 4)
- TTC3 (tetratricopeptide repeat domain 3)
- TMEM165 (transmembrane protein 165)
- ADAMTS6 (ADAM metallopeptidase with thrombospondin type 1 motif 6)
- MARCHF6 (membrane associated ring-CH-type finger 6)
- CAVIN1 (caveolae associated protein 1)
- PRRC2C (proline rich coiled-coil 2C)
- KDM5B (lysine demethylase 5B)
- RAB6A (RAB6A, member RAS oncogene family)
- TFG (trafficking from ER to golgi regulator)
- CALM2 (calmodulin 2)
- ZEB1 (zinc finger E-box binding homeobox 1)
- MINDY2 (MINDY lysine 48 deubiquitinase 2)
- ANXA1 (annexin A1)
- TRPC4AP (transient receptor potential cation channel subfamily C member 4 associated protein)
- CTNNA1 (catenin alpha 1)
- FNDC3A (fibronectin type III domain containing 3A)
- USP3 (ubiquitin specific peptidase 3)
- AKAP13 (A-kinase anchoring protein 13)
- TMF1 (TATA element modulatory factor 1)
- MXI1 (MAX interactor 1, dimerization protein)
- SEC63 (SEC63 protein translocation regulator)
- YWHAQ (tyrosine 3-monooxygenase/tryptophan 5-monooxygenase activation protein theta)
- BTAF1 (B-TFIID TATA-box binding protein associated factor 1)
- B4GALT5 (beta-1,4-galactosyltransferase 5)

Decreased expression (100):
GAPDH, NDRG1, MT2A, TMSB10, IFITM1, OSMR, IFITM3, B2M, HLA-B, RPS6, RPS19, CYB5R3, POTEF, RPLP2, PLAT, FOXP1, MBNL1, GPRC5A, LOC112694756, RPLP1, IGF2, RPS21, ITGA2, IGFBP4, SLCO4A1,
PPDPF, CEMIP, BCL2L1, RPL8, IFI6, CD55, CD44, ID1, RPL11, RPS13, RPL35A, SLC38A2, IFI16, GNAS, YBX3, FTH1, RPL12, CLU, YWHAB, FTL, TGM2, ACTN4, RPL32, PDE4D, RPS23,
H1-0, RPL9, S100A10, SH3BGRL3, CMIP, TNS4, ANKRD12, RPL37, MRPS6, RPS15, RPL36, RPL30, TINAGL1, PHLDA1, PKM, CNRIP1, RPL7A, LRRFIP1, PRELID2, ITGA3, ATP5F1E, MARCKS, EPHA2, ALDH3A1, RPS29,
ZNFX1, TNFRSF10D, MDK, DOK5, FOXO1, SMAD3, DUSP4, TPT1, SHC1, RPL35, EGR1, EEF1D, ITGB4, SYNJ2, LAMA5, CNTNAP3, RPL19, RALGDS, IFI27, CST3, ACTG1, RPS4X, RPS8, MAML2, JAG1
